Genome-Wide Nedd9-Regulated Genes Using GSE113659 1
Homo sapiens, Enrichr library RNAseq Automatic GEO Signatures Human

Study: GSE113659
Set type: genes differentially expressed between conditions of a GEO RNA-seq study

Up-regulated or higher (250):
COLEC12, TSHZ1, CEACAM1, CD109, SPNS2, ARL4C, RELN, TRIB1, AC007906.1, NAMPT, TCP11, WNK1, PARP14, ADAMTS9, PLEKHB2, PARP9, PTPN11, RNF213, AKIRIN1, C2orf69, INPP4B, DPY19L3, RASSF8, POU2F2, HTATIP2,
NT5E, HSPA1A, REL, VPS26A, NRCAM, SOD2, SLC16A7, ARRDC4, OSTM1, NDST1, ZBTB7A, ERVFRD-1, GOLGA4, IL1R1, TGFBR2, MTF1, C1RL, FAM167B, NDN, CAB39, ZNF366, GDF5, CNOT6, DOCK10, LACC1,
TRIM24, KDSR, ITPKC, SLC17A5, ZFYVE26, CAMK2D, CTSD, P2RX7, PLEKHM1, HIPK2, ADAM12, RRM2B, MME, RRAGC, NFKBIZ, TNFRSF6B, NRIP1, C6orf120, GPR153, PHYH, QPCT, HDAC9, SYNJ2, ITGA1, CSMD1,
APOL6, PDIA5, ASAH1, ATP6V1B2, ACOT2, ITGA11, TMTC2, LGALS9, FAM107A, IL6R, CEMIP2, TP53I11, ZNF385D, STARD10, GEM, JAK1, ACSL5, LEPR, SLC9A7P1, IFIH1, LAPTM5, RALGAPA2, SSPN, TMEM64, DNAH5,
MCFD2, PTGR1, EDEM3, CD164, CFAP97, CDKN1A, ZNF267, TLL1, UBE2L6, TLNRD1, ATP9A, DIPK2B, GREB1, GBA1, PLEKHO2, GPC1, HNMT, CFB, ACTA2, TTLL5, SDCBP, CASP8, OSMR, LRPPRC, ETS2,
ADAMTS18, BTN3A2, ADPRH, LRRC8B, CCNG1, PLEKHG1, PIK3C2B, MAN1A1, CXCL1, SQOR, LATS2, ABLIM3, NACC2, CDC42EP3, SH3BP5, KIF19, DYNLT3, RGS17, TBC1D2, C1QTNF1, TFRC, HPSE, HHIPL1, CDK6, ATP1B1,
HEXA, GPRASP3, PRNP, AMMECR1, SLC38A1, SLC11A2, BLOC1S6, NAV3, TMED5, LPCAT1, CTSK, HEXB, GDF15, TMEM192, APOL1, NUDT16L2P, FAM241A, STC2, NID2, GBP2, TAP1, ARID3A, RAB27A, PTER, TRIM69,
LYSMD3, SLITRK4, SLC1A1, SLC7A11, IGF2R, PERP, EDNRB, RP11-468E2.1, ADAMTS12, NUPR1, ATP6V0A4, LACTB, EMCN, MSC, MTMR9, CXCL16, ANKEF1, DTX3L, ANPEP, LMLN, BACE2, LIPA, NCR3LG1, HGF, P2RX4,
TXNIP, RNASEL, CPEB2, STAT3, HTR2B, CPQ, ACER2, ANGPT2, SEMA6B, GALNT11, WIPF1, SDC1, CYP27A1, HSPH1, M6PR, CYP1A1, ARB2A, RBMXL1, MAN1C1, CEBPD, YAE1, FNIP2, PPT1, CEP112, RELB,
GVINP1, GNS, SGPP1, RNF141, CLDN5, AK4P1, DCLK1, PPIP5K2, DUSP3, CDC42EP5, STX3, GPX7, FAS, CPNE8, GNA14, TIFA, LARGE1, RESF1, ATP6V0A1, STMN3, ARMCX1, RAB12, CCDC47, DIAPH2, KIAA1549

Down-regulated or lower (250):
HDAC7 ATG4B CTD-2116N17.1 TUBB3 BMP4 RP11-693N9.2 SRSF11 C12orf75 PDCD2 ARHGEF15 NOS3 CLMP KHSRP MGP PTOV1 SERTAD4 TACC3 COPS9 SPSB3 TUBA1C CRIP2 PRRT2 DNAJC18 S1PR3 SDK1
SOX13 ANKRD18A KIF12 TRERF1 TOX PER1 UNC5B XRCC3 SAT1 LTBP4 FLOT1 KLHL13 VDAC2 NUDT4 KDM2B NFATC4 CDCA3 PTS URM1 SAMD1 PIMREG LFNG FBXO32 IL11RA CDH24
TMED2 TIMP1 PCGF2 DDX41 MOAP1 FGFR1 TMEM115 ARHGEF39 RNF216P1 IGFBP3 PSRC1 NBEAL2 DKK2 TAF9B ID2 NHERF2 SPEG PHF19 TOMM5 MAGED4B TNFRSF25 RNASE1 TGFB1 CIT SLC29A1
HTR1B LDAF1 HIP1R HHIP DOK4 TK1 TMEM88 GLO1 TNS2 ADCY4 H3P6 HNRNPDL HERC2P2 RASGRP2 JADE1 PLK1 DDX11 EZH2 PDGFRL MAPRE2 CPNE5 EFNA1 BPGM AC027612.6 PSPC1
CCDC50 CHTF18 IGFBP1 GAS2L1 IQGAP3 CYB5D1 USP53 MARVELD2 LDLRAD2 ERF CHST3 DLG4 PRICKLE4 GBGT1 C14orf119 FBLN5 MXD3 LUC7L SEMA3G NPIPB3 ELMOD1 FOXC2 RNF41 MEST POLR2D
PLEKHA7 MAP3K12 SLC35F2 DHRS3 SMAD6 HERC2P9 SEC63 KIFC1 RAPGEF3 GRAP WBP1 ACE RHOB TUBB4B INPPL1 ASAP3 CDCA4 GJA4 SULF1 GSTP1 CPT1C GSTT1 GBX2 MSMO1 TSPAN3
ZNF598 MYBL2 CXXC1 HEY2 RP11-382A20.3 NCAPH2 C19orf33 POLR2G SRSF8 FER1L4 SNRNP27 ARHGAP33 RANGAP1 NRAS KIF18B EML1 PHTF2 ITGA4 MTA1 INHBA PYGO2 ATAD2 RYBP SH3TC1 SULT1E1
FADS2 TMSB10 SLC16A5 RTKN2 CDKN3 HOPX ME1 CDC42EP1 HJURP RPS15A FAM120AOS IRF6 FANCE TMEM156 NAA80 OTOGL BCAR1 SUCO TCF19 HSDL1 SUMF2 DLL4 GJA5 RGCC SP2
NEXN EFNB2 NT5DC2 DKK1 PHLDB1 MRPL57 NMRK1 SACK1D NCAPH BCR GINS2 SLC48A1 GRWD1 SULT1A1 C12orf57 LYL1 HK2 GPRC5A EWSR1 UBE2V1 DDIT4 YJU2B MGARP SH3BP1 TGIF2-RAB5IF
PABIR2 SLC25A34 DEPDC1 RNASEH2C ARHGAP18 TONSL GDPD3 HMGN3 CAPN5 LRRC17 UBE2D4 TROAP POLE ATF4 WDR62 FST ADA HNRNPH1 CD151 GATA2 ARMCX6 S100A16 CLSPN OCLN UHRF1
